Gene set: NR1H2
Species: Homo sapiens
Database: Harmonizome dataset CM4AI KOLF21J CRISPRi Gene Perturbation Atlas
Description: nuclear receptor subfamily 1, group H, member 2. The liver X receptors, LXRA (NR1H3; MIM 602423) and LXRB, form a subfamily of the nuclear receptor superfamily and are key regulators of macrophage function, controlling transcriptional programs involved in lipid homeostasis and inflammation. The inducible LXRA is highly expressed in liver, adrenal gland, intestine, adipose tissue, macrophages, lung, and kidney, whereas LXRB is ubiquitously expressed. Ligand-activated LXRs form obligate heterodimers with retinoid X receptors (RXRs; see MIM 180245) and regulate expression of target genes containing LXR response elements (summary by Korf et al., 2009 [PubMed 19436111]).[supplied by OMIM, Jan 2010] (NCBI Entrez Gene Database, 7376)
Set type: gene perturbation
Association: gene-gene perturbation associations by differential expression of gene A following perturbation of gene B
Measurement: gene expression by RNA-seq

Increased expression (253):
NTRK2, HORMAD1, UMOD, OSR2, VSTM2A, PERM1, FOXR1, CSTL1, ARHGAP36, SLC16A6, CD300A, XCL1, HES7, SLC35G5, LAPTM5, HMGCLL1, UPK3A, INHBC, RASL10A, CEMP1, SLC26A9, IGFL4, IGFL2, OR51A7, UGT1A8,
ASPA, C19orf67, SLC35B1, LRRC61, U2SURP, NPTX1, CYP27B1, HMX3, C2orf78, SPON2, TDO2, PNLDC1, STAP1, LRRIQ4, SOWAHB, SHCBP1L, GIMAP8, TNIP3, PECAM1, SLC9C2, ADAMTSL5, TDRD9, TMEM217, SMIM5, CELA1,
CD69, GRM6, COL19A1, LOC124906892, CFAP65, STYXL2, PCDHGA9, OTOA, LINGO1, PNLIPRP1, DUSP8, APOBEC3H, CYP2C8, KLB, ADRB1, CCN6, G6PC1, LRTM3, SPATA31G1, SPEGNB, PRR20G, LITAFD, GREP1, PVALEF, OR52P1,
IHO1, UBE2L5, H2BC3, ZNF606, FCMR, PRRT1, SCIMP, LEF1, ZNF575, NPNT, CLIP4, CLEC3B, TNFRSF14, CLDN5, CD300LG, LIPF, SCN7A, EXOC3L1, OR52E5, ZNF705A, C15orf62, SDR16C5, PCDHGC5, ROPN1, GDF6,
GPR85, GPR83, CNTFR, S100B, TBX20, CHRFAM7A, FBP1, CALHM1, C11orf16, SLC6A13, TMED6, CDH19, TRIM50, CGB7, DRD4, BCO1, KCNN4, WFDC8, PTGIR, CPSF4L, P2RX7, NGF, ENDOU, GAL3ST2, ITGBL1,
FNDC1, RAD21L1, TNN, ARG1, BTNL9, C11orf96, VWA7, IL1A, CLEC4A, CLEC1A, ADAP1, RIN3, SERPINB2, LAMB4, CCNA1, WNT4, CLEC18B, SLC17A2, GOLGA8H, IDI2, CTSF, PENK, KISS1, EMILIN1, PRDM9,
CATIP, KLK7, CRTAM, ARFRP1, TTC21B, FGG, RBM24, TP63, CFB, OXER1, ACSM1, ALOX5AP, OR51I2, PLA2G1B, AZU1, CCDC166, FAM25C, PRRX1, MSLN, KCNH3, PRAP1, GCM2, NUTM2B, AMER2, TMEM213,
PSMA8, PSORS1C2, SPDYE2B, DBH, FRMPD1, PGPEP1L, POPDC2, GPBAR1, PLGLB2, SLCO1C1, PRSS53, CEACAM20, OSGIN1, TMPRSS15, TMEM37, RPRM, STK40, LEKR1, FZD7, NAA40, RINL, ISM2, DRICH1, MPST, LHX6,
CST6, GJA4, RCSD1, SLC1A2, TMEM82, PIK3IP1, ZFP36L2, SEZ6L, FAM114A1, AKNA, PPAT, ERBIN, TRDMT1, GPN2, SCRN3, MAP3K21, BSG, CDAN1, MARCHF7, ANKHD1, PNRC2, SCG3, LRRC19, AP5S1, OPN1SW,
CRMP1, BASP1, TMEM69, RABEP1, ICA1, PDCD11, VPS13A, AIM2, RAD1, WAPL, TMEM109, TMEM198, NMRK1, WDR62, CRB3, SH3BP1, BBIP1, MYADM, SLC25A42, CYP51A1, NMNAT3, TCF7L2, METRNL, TSPAN2, RTF2,
CNGA1, BCS1L, ATP1B2

Decreased expression (103):
- KCNQ4 (potassium voltage-gated channel subfamily Q member 4)
- HNRNPL (heterogeneous nuclear ribonucleoprotein L)
- MMP26 (matrix metallopeptidase 26)
- PHF5A (PHD finger protein 5A)
- SLC22A3 (solute carrier family 22 member 3)
- SPTSSB (serine palmitoyltransferase small subunit B)
- UGGT2 (UDP-glucose glycoprotein glucosyltransferase 2)
- PPP4R1 (protein phosphatase 4 regulatory subunit 1)
- FBXO30 (F-box protein 30)
- NCKAP1 (NCK associated protein 1)
- ESCO1 (establishment of sister chromatid cohesion N-acetyltransferase 1)
- UQCRFS1 (ubiquinol-cytochrome c reductase, Rieske iron-sulfur polypeptide 1)
- DMAP1 (DNA methyltransferase 1 associated protein 1)
- MALRD1 (MAM and LDL receptor class A domain containing 1)
- MIOS (meiosis regulator for oocyte development)
- MYO19 (myosin XIX)
- MYH2 (myosin heavy chain 2)
- CLDN20 (claudin 20)
- ADGRB3 (adhesion G protein-coupled receptor B3)
- SPDYE1 (speedy/RINGO cell cycle regulator family member E1)
- CCDC112 (coiled-coil domain containing 112)
- RELL2 (RELT like 2)
- ASF1A (anti-silencing function 1A histone chaperone)
- KANK3 (KN motif and ankyrin repeat domains 3)
- SQSTM1 (sequestosome 1)
- SLC35H1 (solute carrier family 35 member H1)
- BCOR (BCL6 corepressor)
- PDCD1 (programmed cell death 1)
- ACSL6 (acyl-CoA synthetase long chain family member 6)
- TBC1D9 (TBC1 domain family member 9)
- FAM209A (family with sequence similarity 209 member A)
- FLRT1 (fibronectin leucine rich transmembrane protein 1)
- SLC38A8 (solute carrier family 38 member 8)
- BCAP29 (B cell receptor associated protein 29)
- ADGRD1 (adhesion G protein-coupled receptor D1)
- CXCL1 (C-X-C motif chemokine ligand 1)
- ZC3H12D (zinc finger CCCH-type containing 12D)
- TNFSF13 (TNF superfamily member 13)
- IP6K3 (inositol hexakisphosphate kinase 3)
- TTC16 (tetratricopeptide repeat domain 16)
- CRYBA4 (crystallin beta A4)
- PDE6G (phosphodiesterase 6G)
- CD160 (CD160 molecule)
- CUTC (cutC copper transporter)
- ASGR2 (asialoglycoprotein receptor 2)
- LDLRAD2 (low density lipoprotein receptor class A domain containing 2)
- STRIT1 (small transmembrane regulator of ion transport 1)
- C3orf49 (chromosome 3 open reading frame 49)
- IQCN (IQ motif containing N)
- ODAD4 (outer dynein arm docking complex subunit 4)
- TENT5C (terminal nucleotidyltransferase 5C)
- SLC49A4 (solute carrier family 49 member 4)
- CPM (carboxypeptidase M)
- A1CF (APOBEC1 complementation factor)
- CEL (carboxyl ester lipase)
- PLA2G4B (phospholipase A2 group IVB)
- ZNF541 (zinc finger protein 541)
- SLC22A4 (solute carrier family 22 member 4)
- CERS3 (ceramide synthase 3)
- ADGRG3 (adhesion G protein-coupled receptor G3)
- TRPC7 (transient receptor potential cation channel subfamily C member 7)
- ANGPTL4 (angiopoietin like 4)
- INSYN2A (inhibitory synaptic factor 2A)
- TRIM65 (tripartite motif containing 65)
- PCCA (propionyl-CoA carboxylase subunit alpha)
- PIGX (phosphatidylinositol glycan anchor biosynthesis class X)
- AGPS (alkylglycerone phosphate synthase)
- ARL15 (ARF like GTPase 15)
- BEST2 (bestrophin 2)
- VAMP5 (vesicle associated membrane protein 5)
- IL6R (interleukin 6 receptor)
- NOL7 (nucleolar protein 7)
- FRRS1L (ferric chelate reductase 1 like)
- HSDL1 (hydroxysteroid dehydrogenase like 1)
- MMP21 (matrix metallopeptidase 21)
- KCTD8 (potassium channel tetramerization domain containing 8)
- H4C16 (H4 histone 16)
- ZFAND6 (zinc finger AN1-type containing 6)
- TNFRSF1A (TNF receptor superfamily member 1A)
- VGLL4 (vestigial like family member 4)
- EHD1 (EH domain containing 1)
- C3orf70 (chromosome 3 open reading frame 70)
- CDKN3 (cyclin dependent kinase inhibitor 3)
- RFX8 (regulatory factor X8)
- TMEM129 (transmembrane protein 129, E3 ubiquitin ligase)
- IDS (iduronate 2-sulfatase)
- GORASP1 (golgi reassembly stacking protein 1)
- JHY (junctional cadherin complex regulator)
- SLC35A5 (solute carrier family 35 member A5)
- EID3 (EP300 interacting inhibitor of differentiation 3)
- ARRDC4 (arrestin domain containing 4)
- ANKRD35 (ankyrin repeat domain 35)
- PIP4P2 (phosphatidylinositol-4,5-bisphosphate 4-phosphatase 2)
- CPSF1 (cleavage and polyadenylation specific factor 1)
- ATE1 (arginyltransferase 1)
- BCL2L14 (BCL2 like 14)
- NEMP1 (nuclear envelope integral membrane protein 1)
- PSMD12 (proteasome 26S subunit, non-ATPase 12)
- RGN (regucalcin)
- RASSF5 (Ras association domain family member 5)
- ZNF112 (zinc finger protein 112)
- OMA1 (OMA1 zinc metallopeptidase)
- CARD10 (caspase recruitment domain family member 10)
